Organism: Homo sapiens
Source: Harmonizome dataset Carcinogenome Chemical Perturbation Carcinogenicity Signatures
Set type: small molecule perturbation
Association: gene-small molecule perturbation associations by differential expression of gene following small molecule perturbation
Measurement: gene expression by L1000 assay

Increased expression (30):
RPP38, STK10, ADRB2, ABCC5, MAST2, LCN2, NR3C1, PEX11A, HOOK2, NUDT9, MAP7, AGL, GPER1, TLR4, ATP11B, ABHD6, JADE2, RNF167, LOC122526780, PTK2, CHN1, BIRC2, DYRK3, COQ8A, GRB10,
GPATCH8, RBKS, SKIC8, NPIPB6, CD40

Decreased expression (22):
- CCNB1 (cyclin B1)
- ST6GALNAC2 (ST6 N-acetylgalactosaminide alpha-2,6-sialyltransferase 2)
- RPS4Y1 (ribosomal protein S4 Y-linked 1)
- IARS2 (isoleucyl-tRNA synthetase 2, mitochondrial)
- TES (testin LIM domain protein)
- CCNB2 (cyclin B2)
- GNAS (GNAS complex locus)
- ADI1 (acireductone dioxygenase 1)
- HEATR1 (HEAT repeat containing 1)
- SLC35F2 (solute carrier family 35 member F2)
- HMGCS1 (3-hydroxy-3-methylglutaryl-CoA synthase 1)
- FIS1 (fission, mitochondrial 1)
- OXA1L (OXA1L mitochondrial inner membrane insertase)
- ATP6V1G2 (ATPase H+ transporting V1 subunit G2)
- MVP (major vault protein)
- MAP4K4 (mitogen-activated protein kinase kinase kinase kinase 4)
- ZNF586 (zinc finger protein 586)
- DDX3Y (DEAD-box helicase 3 Y-linked)
- LHX2 (LIM homeobox 2)
- NPDC1 (neural proliferation, differentiation and control 1)
- PRPS2 (phosphoribosyl pyrophosphate synthetase 2)
- CD82 (CD82 molecule)

Gene list: CRCGN011_HEPG2_24H:D12
n-vinylpyrrolidone-2 1.24 um perturbation at 24 h in HEPG2 (Carcinogenome)
